Organism: Homo sapiens
Source: Harmonizome dataset CM4AI KOLF21J CRISPRi Gene Perturbation Atlas
Set type: gene perturbation
Association: gene-gene perturbation associations by differential expression of gene A following perturbation of gene B
Measurement: gene expression by RNA-seq

Increased expression (218):
TEKTIP1 LTF NUDT18 ZPLD1 SLC9C2 CHRDL2 PAX6 C19orf67 ASPA ALOX5AP COLEC10 TDRD9 EIF4E1B SIX3 TTLL2 CDHR4 SLC37A2 CTXND1 BRINP3 STMND1 CDH19 ARHGAP33 LYVE1 SLC46A3 B3GALT2
CHRND SLC6A7 TMEM71 LCN15 GZMM CEMP1 CD6 TMEM212 OR5P3 SIX6 ARHGEF15 FER1L6 SBK3 ADAMTSL2 NANOS3 GPR20 WT1 SPATA31F1 OR2AG1 GSTM2 RFPL2 IL5RA LRRC10B PKD1L1 CXCL2
PCDHB6 NXPH4 LRRC14B PRELP TNFRSF6B P2RY6 TMEM278 SQOR OTOS ADGRG3 SPRR2F FOXN4 TMPRSS4 TMPRSS3 ACSL5 GC SPATA25 CCDC9B CCN5 KIF1C-AS1 LOC124906010 ZNF593OS H4C14 ACP7 ACP4
TEX13C CFAP206 DIPK1C ANKRD40CL UGT2B4 ABCA9 PTP4A1 FCER2 LIX1 OR8D4 INO80E TSGA10IP MTNR1B PCDHA6 FOXD1 CPED1 TMEM236 GOLGA7B KL SLC22A8 NDP STARD6 C7 BARX2 CNTFR
S100P C1orf162 OR2A12 USH1G S100A2 SCGB1D4 APLNR KCNK4 RAB40AL ZP2 PLA2G4E FBXO40 HSF4 SPRN SCGB1A1 PDCD1 SST LENEP CHIT1 NTSR2 TPPP3 VAV1 NUTM2A MR1 TCEA3
PCDHGA2 ODF1 MUCL1 TRIM55 CYS1 PSKH2 CPA5 MUC16 KCNF1 HAVCR1 HPX ITGA8 GOLGA6C GOLGA6B DUOX1 CYP26B1 CEBPA POU3F2 MST1 MUC20 CYSRT1 FXYD2 NRSN1 SPDEF GBX2
SYT5 ERAP2 DDX53 ABCA4 THSD1 OR4D9 TAS2R10 TAS2R13 TBATA VMO1 OR52N5 MEIS2 WFDC11 GALP MMP3 SH2D1B SNTN SLC34A3 MYLK2 XCR1 LDLRAD2 GPR150 PITX3 PRG2 PRSS33
SERPINB3 CDCP2 EPM2AIP1 SPOCD1 FITM2 MFAP1 NSG1 HNRNPC DNAJC27 ZNF518B GABRG1 TTLL9 HTR6 PROM2 HSPA1A MRPL45 DUSP10 ZBED6 PTCD3 ELP5 GNG8 APBB1IP WDR45B ESS2 SCD
LOC122455342 ARMC1 ATXN1L MAP3K9 CSRNP2 PRPF3 HYCC2 TARDBP INTS15 CASP10 ANKRD13D PAPSS2 LARS1 TRIM28 CHKA TCEANC2 TIMP1 RBM17

Decreased expression (107):
- GPR82 (G protein-coupled receptor 82)
- KCND3 (potassium voltage-gated channel subfamily D member 3)
- SSC5D (scavenger receptor cysteine rich family member with 5 domains)
- KCNJ3 (potassium inwardly rectifying channel subfamily J member 3)
- SLC2A9 (solute carrier family 2 member 9)
- CCDC194 (coiled-coil domain containing 194)
- SAPCD1 (suppressor APC domain containing 1)
- RAB25 (RAB25, member RAS oncogene family)
- SNPH (syntaphilin)
- LGALS9 (galectin 9)
- AMIGO1 (adhesion molecule with Ig like domain 1)
- ZNF99 (zinc finger protein 99)
- GOLGA6L4 (golgin A6 family like 4)
- CKM (creatine kinase, M-type)
- PNPLA1 (patatin like domain 1, omega-hydroxyceramide transacylase)
- TTLL10 (tubulin tyrosine ligase like 10)
- CD160 (CD160 molecule)
- NFAM1 (NFAT activating protein with ITAM motif 1)
- NKD2 (NKD inhibitor of Wnt signaling pathway 2)
- RHOV (ras homolog family member V)
- ACADS (acyl-CoA dehydrogenase short chain)
- CORIN (corin, serine peptidase)
- PSTPIP1 (proline-serine-threonine phosphatase interacting protein 1)
- PAX5 (paired box 5)
- PAX3 (paired box 3)
- MOGAT3 (monoacylglycerol O-acyltransferase 3)
- WDR93 (WD repeat domain 93)
- PLA2G6 (phospholipase A2 group VI)
- IST1 (IST1 factor associated with ESCRT-III)
- MAOA (monoamine oxidase A)
- GPR35 (G protein-coupled receptor 35)
- CHST13 (carbohydrate sulfotransferase 13)
- AFF2 (ALF transcription elongation factor 2)
- CTSS (cathepsin S)
- FLRT3 (fibronectin leucine rich transmembrane protein 3)
- ADGRG1 (adhesion G protein-coupled receptor G1)
- RASA4 (RAS p21 protein activator 4)
- AOC2 (amine oxidase copper containing 2)
- IMPG2 (interphotoreceptor matrix proteoglycan 2)
- CADM2 (cell adhesion molecule 2)
- HTR3E (5-hydroxytryptamine receptor 3E)
- NIPAL4 (NIPA like domain containing 4)
- ARPP19 (cAMP regulated phosphoprotein 19)
- LYRM9 (LYR motif containing 9)
- SLC41A3 (solute carrier family 41 member 3)
- POLR3A (RNA polymerase III subunit A)
- SCAF4 (SR-related CTD associated factor 4)
- TECPR1 (tectonin beta-propeller repeat containing 1)
- PPIL6 (peptidylprolyl isomerase like 6)
- RPE (ribulose-5-phosphate-3-epimerase)
- SERF1B (small EDRK-rich factor 1B)
- GABRR3 (gamma-aminobutyric acid type A receptor subunit rho3)
- HSD17B3 (hydroxysteroid 17-beta dehydrogenase 3)
- ADIRF (adipogenesis regulatory factor)
- ETNPPL (ethanolamine-phosphate phospho-lyase)
- MEGF8 (multiple EGF like domains 8)
- OPTN (optineurin)
- CSMD2 (CUB and Sushi multiple domains 2)
- KIF9 (kinesin family member 9)
- FAM169A (family with sequence similarity 169 member A)
- CCDC169 (coiled-coil domain containing 169)
- ZNF723 (zinc finger protein 723)
- ANP32B (acidic nuclear phosphoprotein 32 family member B)
- MIPOL1 (mirror-image polydactyly 1)
- EIF1AX (eukaryotic translation initiation factor 1A X-linked)
- TEX261 (testis expressed 261)
- EPB41L4B (erythrocyte membrane protein band 4.1 like 4B)
- SEPTIN9 (septin 9)
- MYCBPAP (MYCBP associated protein)
- TCP11L1 (t-complex 11 like 1)
- ZNF30 (zinc finger protein 30)
- RPGRIP1L (RPGRIP1 like)
- EFEMP2 (EGF-like fibulin extracellular matrix protein 2)
- ATP6V1G2 (ATPase H+ transporting V1 subunit G2)
- C16orf86 (chromosome 16 open reading frame 86)
- CAPN12 (calpain 12)
- TAPBP (TAP binding protein)
- NTNG2 (netrin G2)
- SCARF1 (scavenger receptor class F member 1)
- SORT1 (sortilin 1)
- ZBTB47 (zinc finger and BTB domain containing 47)
- C15orf40 (chromosome 15 open reading frame 40)
- CEP83 (centrosomal protein 83)
- PLEKHF2 (pleckstrin homology and FYVE domain containing 2)
- PABPC1L2A (poly(A) binding protein cytoplasmic 1 like 2A)
- SPATA20 (spermatogenesis associated 20)
- TMCC1 (transmembrane and coiled-coil domain family 1)
- P2RY12 (purinergic receptor P2Y12)
- RNGTT (RNA guanylyltransferase and 5'-phosphatase)
- GNG2 (G protein subunit gamma 2)
- AARS2 (alanyl-tRNA synthetase 2, mitochondrial)
- NFATC3 (nuclear factor of activated T cells 3)
- IGSF1 (immunoglobulin superfamily member 1)
- PHF19 (PHD finger protein 19)
- PARVA (parvin alpha)
- GEMIN4 (gem nuclear organelle associated protein 4)
- POLN (DNA polymerase nu)
- PSMC3 (proteasome 26S subunit, ATPase 3)
- RORA (RAR related orphan receptor A)
- LRAT (lecithin retinol acyltransferase)
- CNPY3 (canopy FGF signaling regulator 3)
- OPLAH (5-oxoprolinase, ATP-hydrolysing)
- PTPRD (protein tyrosine phosphatase receptor type D)
- ABT1 (activator of basal transcription 1)
- CCDC33 (coiled-coil domain containing 33)
- USP5 (ubiquitin specific peptidase 5)
- ZNF333 (zinc finger protein 333)

Gene set: MAEL
maelstrom spermatogenic transposon silencer.  (NCBI Entrez Gene Database, 84944)
